DNMT1 KO MOUSE GSE31626 CREEDSID GENE 1236 UP
Mus musculus (genes given as human orthologs), ChEA3 benchmark signatures

Content: genes that go up after a single transcription factor is knocked out, knocked down or overexpressed (GEO study)

Genes (192):
RPS11, ID2, DDIT4, ADRB2, RNF111, PRDX2, ADGRG3, RPL9, CTSL, DHRS3, RPL28, RPL7, LITAF, ERH, RACK1, SRSF6, CD33, VAMP8, RHOB, TRPS1, GNG12, CDK6, ARHGAP9, FYB1, BST1,
ASNSD1, WAS, IGF2BP3, MIDN, CSDE1, TMPRSS3, APPL2, RIPOR2, H3-3B, ASPRV1, MMP9, ZFP36, DDX5, S100A6, HHEX, ERBIN, TCF4, CCND1, GDI1, IL16, THRAP3, SMIM14, BAZ2B, KLHL24, GDPD3,
BRD4, SGK1, RPS12, ARGLU1, RPL5, MED15, PSMB9, RPLP1, GLUL, CITED2, RPS4X, MYCN, RPS26, NSD1, HMGB3, EIF5, RPL4, FPR1, FLT3, TUG1, CCND2, CHST15, LMO2, INTS6L, LCN2,
KIFAP3, ZFR, SERINC3, FMNL1, RPS23, EEF1G, SAT1, RAMP1, TMEM243, AMD1, DNMT3A, RNF130, IFITM2, DDX6, HMGXB4, ITGA4, MALAT1, CMTM7, TDG, PSME1, LYST, EIF4A2, RPL34, SLC2A9, RNF44,
MAST3, PABPC1, ZFAND5, RBBP6, HSP90AB1, FTH1, AKAP10, TXNIP, ELF4, CLEC4D, TECR, PSMA5, EEF2, RPL3, DUSP6, FNBP4, PISD, UBC, MARCHF7, DHX9, RPL10A, OGT, CIRBP, RPS25, IL1R2,
SAMSN1, FBXO22, UBA52, NFIL3, IER3, STK17B, RPS2, ATP1B3, RPS5, VMP1, DHRS7, WASF2, GSR, RPS10, CLK1, ELK3, RPLP2, GAS5, IL18RAP, GDA, BRD1, CD300LF, PRPF39, HES6, RNF38,
LCP1, RPS3, SCRG1, IKZF2, RPL11, XIST, RPLP0, IL12A, SINHCAF, IVNS1ABP, IL17RA, RPS24, FURIN, SNHG8, DDX3X, RBM26, ZFP36L2, SNORD47, RPL10, SATB1, RPS7, CCNL1, COL19A1, EMID1, CPSF7,
MTM1, B2M, MEF2C, UBALD2, BTG1, SF1, MMP8, RBM5, RPL39, ASH2L, RPS15A, SRSF5, SLC44A1, METTL23, EEF1B2, IFT57, CNN3
